Gene list: CPC016 A375 6H-aminopurvalanol a-10.0
Species: Homo sapiens
Database: Enrichr library LINCS L1000 Chem Pert
Set type: genes differentially expressed after treatment with a drug or compound
Resource: https://clue.io/

Up-regulated or higher (87):
- AAGAB (alpha and gamma adaptin binding protein)
- ABCA5 (ATP binding cassette subfamily A member 5)
- ABCA6 (ATP binding cassette subfamily A member 6)
- ABCF1 (ATP binding cassette subfamily F member 1)
- ACAA2 (acetyl-CoA acyltransferase 2)
- ADH5 (alcohol dehydrogenase 5 (class III), chi polypeptide)
- AFF1 (ALF transcription elongation factor 1)
- AGER (advanced glycosylation end-product specific receptor)
- AKR1B1 (aldo-keto reductase family 1 member B)
- ALDOB (aldolase, fructose-bisphosphate B)
- AMPH (amphiphysin)
- AP1S1 (adaptor related protein complex 1 subunit sigma 1)
- AP2S1 (adaptor related protein complex 2 subunit sigma 1)
- APRT (adenine phosphoribosyltransferase)
- ARHGAP26 (Rho GTPase activating protein 26)
- ARHGEF16 (Rho guanine nucleotide exchange factor 16)
- ASPA (aspartoacylase)
- ATP2B3 (ATPase plasma membrane Ca2+ transporting 3)
- ATXN10 (ataxin 10)
- BHLHE40 (basic helix-loop-helix family member e40)
- BNIP3L (BCL2 interacting protein 3 like)
- C5 (complement C5)
- CALHM2 (calcium homeostasis modulator family member 2)
- CCND2 (cyclin D2)
- CDK16 (cyclin dependent kinase 16)
- CPOX (coproporphyrinogen oxidase)
- DBH (dopamine beta-hydroxylase)
- DDX28 (DEAD-box helicase 28)
- DGCR6L (DiGeorge syndrome critical region gene 6 like)
- DNAJC24 (DnaJ heat shock protein family (Hsp40) member C24)
- EI24 (EI24 autophagy associated transmembrane protein)
- EPS8 (EGFR pathway substrate 8, signaling adaptor)
- ERG28 (ergosterol biosynthesis 28 homolog)
- FOXN1 (forkhead box N1)
- GUF1 (GTP binding elongation factor GUF1)
- HGFAC (HGF activator)
- HLF (HLF transcription factor, PAR bZIP family member)
- HLTF (helicase like transcription factor)
- HNRNPA3 (heterogeneous nuclear ribonucleoprotein A3)
- HNRNPAB (heterogeneous nuclear ribonucleoprotein A/B)
- HSPA1L (heat shock protein family A (Hsp70) member 1 like)
- IFT81 (intraflagellar transport 81)
- ING1 (inhibitor of growth family member 1)
- INO80B (INO80 complex subunit B)
- INPP5B (inositol polyphosphate-5-phosphatase B)
- INTS7 (integrator complex subunit 7)
- ITCH (itchy E3 ubiquitin protein ligase)
- JMJD7 (jumonji domain containing 7)
- JUN (Jun proto-oncogene, AP-1 transcription factor subunit)
- KCND3 (potassium voltage-gated channel subfamily D member 3)
- KCNJ16 (potassium inwardly rectifying channel subfamily J member 16)
- KDR (kinase insert domain receptor)
- KIAA0894
- KIF18B (kinesin family member 18B)
- LHCGR (luteinizing hormone/choriogonadotropin receptor)
- LIMCH1 (LIM and calponin homology domains 1)
- MAGOHB (mago homolog B, exon junction complex subunit)
- MAPKBP1 (mitogen-activated protein kinase binding protein 1)
- MPZL1 (myelin protein zero like 1)
- NEU2 (neuraminidase 2)
- NPBWR2 (neuropeptides B and W receptor 2)
- NPRL3 (NPR3 like, GATOR1 complex subunit)
- NR2E3 (nuclear receptor subfamily 2 group E member 3)
- NR4A3 (nuclear receptor subfamily 4 group A member 3)
- NUDT18 (nudix hydrolase 18)
- ODR4 (odr-4 GPCR localization factor homolog)
- P4HA2 (prolyl 4-hydroxylase subunit alpha 2)
- PCLAF (PCNA clamp associated factor)
- PGGT1B (protein geranylgeranyltransferase type I subunit beta)
- PLSCR3 (phospholipid scramblase 3)
- PMP22 (peripheral myelin protein 22)
- PPFIBP2 (PPFIB scaffold protein 2)
- PPIA (peptidylprolyl isomerase A)
- PPP1CA (protein phosphatase 1 catalytic subunit alpha)
- PTK2B (protein tyrosine kinase 2 beta)
- PTMA (prothymosin alpha)
- PVALB (parvalbumin)
- PVR (PVR cell adhesion molecule)
- RAD50 (RAD50 double strand break repair protein)
- RBM15B (RNA binding motif protein 15B)
- RECK (reversion inducing cysteine rich protein with kazal motifs)
- SNCA (synuclein alpha)
- TEDC2 (tubulin epsilon and delta complex 2)
- TNFRSF11B (TNF receptor superfamily member 11b)
- UBE2C (ubiquitin conjugating enzyme E2 C)
- ZNF148 (zinc finger protein 148)
- ZNF195 (zinc finger protein 195)

Down-regulated or lower (73):
- AAK1 (AP2 associated kinase 1)
- AGK (acylglycerol kinase)
- AKIRIN2-AS1
- AKR1A1 (aldo-keto reductase family 1 member A1)
- APMAP (adipocyte plasma membrane associated protein)
- APPBP2 (amyloid beta precursor protein binding protein 2)
- ARHGAP28 (Rho GTPase activating protein 28)
- ARHGEF40 (Rho guanine nucleotide exchange factor 40)
- ASAP3 (ArfGAP with SH3 domain, ankyrin repeat and PH domain 3)
- ASB1 (ankyrin repeat and SOCS box containing 1)
- ATP2C1 (ATPase secretory pathway Ca2+ transporting 1)
- BBS4 (Bardet-Biedl syndrome 4)
- BOP1 (BOP1 ribosomal biogenesis factor)
- BTN3A1 (butyrophilin subfamily 3 member A1)
- CCL5 (C-C motif chemokine ligand 5)
- CCZ1 (CCZ1 vacuolar protein trafficking and biogenesis associated)
- CD24 (CD24 molecule)
- CD47 (CD47 molecule)
- CD84 (CD84 molecule)
- CDC14B (cell division cycle 14B)
- CDH18 (cadherin 18)
- CDKL5 (cyclin dependent kinase like 5)
- CENPS (centromere protein S)
- CHIC2 (cysteine rich hydrophobic domain 2)
- CLDN9 (claudin 9)
- CLN3 (CLN3 lysosomal/endosomal transmembrane protein, battenin)
- COL5A1 (collagen type V alpha 1 chain)
- DAXX (death domain associated protein)
- DEGS1 (delta 4-desaturase, sphingolipid 1)
- DHRS2 (dehydrogenase/reductase 2)
- DNAJC4 (DnaJ heat shock protein family (Hsp40) member C4)
- DPM3 (dolichyl-phosphate mannosyltransferase subunit 3, regulatory)
- DSG2 (desmoglein 2)
- EEF1A1 (eukaryotic translation elongation factor 1 alpha 1)
- EHMT1 (euchromatic histone lysine methyltransferase 1)
- EML3 (EMAP like 3)
- FERMT2 (FERM domain containing kindlin 2)
- FGF18 (fibroblast growth factor 18)
- FRAT2 (FRAT regulator of Wnt signaling pathway 2)
- GABRA2 (gamma-aminobutyric acid type A receptor subunit alpha2)
- GINS2 (GINS complex subunit 2)
- GNAO1 (G protein subunit alpha o1)
- GPATCH3 (G-patch domain containing 3)
- GPR135 (G protein-coupled receptor 135)
- GPR25 (G protein-coupled receptor 25)
- GYG2 (glycogenin 2)
- HNRNPH2 (heterogeneous nuclear ribonucleoprotein H2)
- HROB (homologous recombination factor with OB-fold)
- HTR3A (5-hydroxytryptamine receptor 3A)
- IL1B (interleukin 1 beta)
- IPO13 (importin 13)
- KIAA0753 (KIAA0753)
- LSR (lipolysis stimulated lipoprotein receptor)
- MYDGF (myeloid derived growth factor)
- MYL9 (myosin light chain 9)
- NGRN (neugrin, neurite outgrowth associated)
- NRAS (NRAS proto-oncogene, GTPase)
- NUP188 (nucleoporin 188)
- OXCT1 (3-oxoacid CoA-transferase 1)
- PCM1 (pericentriolar material 1)
- PIK3R3 (phosphoinositide-3-kinase regulatory subunit 3)
- POP4 (POP4 ribonuclease P/MRP subunit)
- PPP1R17 (protein phosphatase 1 regulatory subunit 17)
- PSME2 (proteasome activator subunit 2)
- RPN1 (ribophorin I)
- STAT5B (signal transducer and activator of transcription 5B)
- TFDP1 (transcription factor Dp-1)
- TLE6 (TLE family member 6, subcortical maternal complex member)
- TSPAN3 (tetraspanin 3)
- ZNF787 (zinc finger protein 787)
- ZNF79 (zinc finger protein 79)
- ZNHIT3 (zinc finger HIT-type containing 3)
- ZNHIT6 (zinc finger HIT-type containing 6)
